CPC006 PC3 24H-BRD-K15563106-177.6
Homo sapiens, Enrichr library LINCS L1000 Chem Pert

Set type: genes differentially expressed after treatment with a drug or compound
Resource: https://clue.io/

Up-regulated or higher (143):
ACSF2, ACTB, ACTG1, ADAM10, ADCY2, ADCYAP1, ADH5, AKAP8L, AKR1C2, ALDH3A2, AMACR, ANG, AOX1, AP1S1, APOBEC3A, APOE, ARID1A, ARID4B, ASRGL1, ATF1, ATF2, ATP2B1, ATP6V0A2, ATP6V0E1, ATRAID,
ATXN1, ATXN2L, BEX4, BTF3P11, C2CD5, C5, C6orf120, CA14, CA4, CACNA2D2, CAPN6, CASP10, CAV2, CCDC106, CCL25, CCND1, CCR9, CD4, CD40, CEBPD, CENPS, CEP83, CFH, CLN8, CNTN1,
CPA4, CROCC, CRTC3, CRY2, CTRB2, CYP1A2, CYP2R1, CYP2W1, DAB2, DCAF10, DCAF11, DCAF6, DDX3X, DDX4, DICER1, DNAH9, DNAJC16, DNMT3L, DPM2, DRD2, DSE, DST, DTWD1, DTX2, EDA,
EDNRA, ELAVL1, ELN, EPOR, ETV2, FOXC2, FOXRED2, FUS, GALK1, GCLC, GHR, GK, GP2, GRID2, GTSE1, H3C8, HDAC6, HIGD1B, HNRNPH3, HSD17B11, HTR5A, ICA1, INF2, ITGA4, JUN,
LINC03124, MAIP1, MAOA, MARK1, MELK, MNAT1, MTMR2, NDN, NEU2, NFATC3, NVL, PLS1, PNP, PRDM16, PROS1, PRPH, PSMG1, PSPH, PTK2B, PWP1, RAD50, RADX, RBPJ, RPAIN, RPL28,
RSU1, RTN3, SIGLEC7, SLC25A46, SLC5A6, SNCA, SYDE1, TAF1A, TBC1D1, TBC1D31, TXNRD2, UBE2C, UBL4A, UBQLN2, UFM1, ZNF148, ZNF83, ZWINT

Down-regulated or lower (79):
- LPCAT4 (lysophosphatidylcholine acyltransferase 4)
- B4GALT7 (beta-1,4-galactosyltransferase 7)
- ASGR1 (asialoglycoprotein receptor 1)
- GNPAT (glyceronephosphate O-acyltransferase)
- CR2 (complement C3d receptor 2)
- ASAP3 (ArfGAP with SH3 domain, ankyrin repeat and PH domain 3)
- C8A (complement C8 alpha chain)
- DTNB (dystrobrevin beta)
- CIAO3 (cytosolic iron-sulfur assembly component 3)
- TERF2IP (TERF2 interacting protein)
- HAMP (hepcidin antimicrobial peptide)
- PCM1 (pericentriolar material 1)
- HADHA (hydroxyacyl-CoA dehydrogenase trifunctional multienzyme complex subunit alpha)
- GPX7 (glutathione peroxidase 7)
- CDKL5 (cyclin dependent kinase like 5)
- CD47 (CD47 molecule)
- KIFBP (kinesin family binding protein)
- ADCY1 (adenylate cyclase 1)
- PMS2P5 (PMS1 homolog 2, mismatch repair system component pseudogene 5)
- TNIP1 (TNFAIP3 interacting protein 1)
- GABRG2 (gamma-aminobutyric acid type A receptor subunit gamma2)
- DPP6 (dipeptidyl peptidase like 6)
- TUBB6 (tubulin beta 6 class V)
- NENF (neudesin neurotrophic factor)
- ARL1 (ARF like GTPase 1)
- EED (embryonic ectoderm development)
- EXOSC4 (exosome component 4)
- GFI1B (growth factor independent 1B transcriptional repressor)
- CDK16 (cyclin dependent kinase 16)
- CALML4 (calmodulin like 4)
- PTPRC (protein tyrosine phosphatase receptor type C)
- STAT5B (signal transducer and activator of transcription 5B)
- GRIA3 (glutamate ionotropic receptor AMPA type subunit 3)
- EXOSC2 (exosome component 2)
- DDX5 (DEAD-box helicase 5)
- MTMR1 (myotubularin related protein 1)
- CAPNS1 (calpain small subunit 1)
- DEGS1 (delta 4-desaturase, sphingolipid 1)
- GGTLC2 (gamma-glutamyltransferase light chain 2)
- HMGCS1 (3-hydroxy-3-methylglutaryl-CoA synthase 1)
- ACTR5 (actin related protein 5)
- GUCY1A2 (guanylate cyclase 1 soluble subunit alpha 2)
- ADAM5 (ADAM metallopeptidase domain 5 (pseudogene))
- PEX11A (peroxisomal biogenesis factor 11 alpha)
- ARL6IP4 (ARF like GTPase 6 interacting protein 4)
- ANXA5 (annexin A5)
- TIMM17B (translocase of inner mitochondrial membrane 17B)
- CAPRIN1 (cell cycle associated protein 1)
- ZC2HC1C (zinc finger C2HC-type containing 1C)
- GTF2H4 (general transcription factor IIH subunit 4)
- PDE4DIP (phosphodiesterase 4D interacting protein)
- GAP43 (growth associated protein 43)
- LYRM1 (LYR motif containing 1)
- BMP1 (bone morphogenetic protein 1)
- CDH18 (cadherin 18)
- BABAM2 (BRISC and BRCA1 A complex member 2)
- CCL8 (C-C motif chemokine ligand 8)
- GBP1 (guanylate binding protein 1)
- BZW1 (basic leucine zipper and W2 domains 1)
- LSR (lipolysis stimulated lipoprotein receptor)
- FERMT2 (FERM domain containing kindlin 2)
- OXCT1 (3-oxoacid CoA-transferase 1)
- P4HA2 (prolyl 4-hydroxylase subunit alpha 2)
- IKBKE (inhibitor of nuclear factor kappa B kinase subunit epsilon)
- ALMS1 (ALMS1 centrosome and basal body associated protein)
- ATXN7L1 (ataxin 7 like 1)
- FLJ11292
- HROB (homologous recombination factor with OB-fold)
- MAPKAPK2 (MAPK activated protein kinase 2)
- H2AC6 (H2A clustered histone 6)
- DDX3X (DEAD-box helicase 3 X-linked)
- ANAPC5 (anaphase promoting complex subunit 5)
- CYP2A7 (cytochrome P450 family 2 subfamily A member 7)
- IFNA2 (interferon alpha 2)
- GABPB1 (GA binding protein transcription factor subunit beta 1)
- COCH (cochlin)
- LSM14A (LSM14A mRNA processing body assembly factor)
- FOXG1 (forkhead box G1)
- ALDOA (aldolase, fructose-bisphosphate A)
